Genetic Landscape Diamond-Blackfan Anemia GSE119954 1
Homo sapiens, Enrichr library RNAseq Automatic GEO Signatures Human

Study: GSE119954
Set type: genes differentially expressed between conditions of a GEO RNA-seq study

Up-regulated or higher (250):
ABL1, AC006011.4, ACADVL, ADAMTS7, AEBP1, ALKBH6, AP000275.65, AP3D1, APBB3, APC2, ARFGAP1, ARHGAP33, ARHGAP45, ARHGEF1, ARID5A, ARMC5, ARRDC1, ATP5F1D, BAD, BCL9L, BMF, BORCS6, BSDC1, CARMIL2, CCDC88B,
CCS, CDK5RAP3, CFAP410, CH17-431G21.1, CHMP2A, CIC, CLCN7, CLNK, CLPTM1, CMTM7, CNKSR1, CPTP, CRELD1, CTB-50E14.5, CTD-3035D6.1, CTIF, CUL7, CYSRT1, DDRGK1, DEF6, DGKI, DGKZ, DHX34, DNAJC4, DOT1L,
DPP7, DTX1, DUSP2, DVL3, ECHDC2, EDF1, EIF2AK4, EMID1, EML3, ETV6, EVI5L, FAM117A, FAM3A, FBRS, FBXW7, FHIP1B, FHIP2B, GAB1, GADD45B, GADD45GIP1, GET4, GOLGA2, GPX4, GRINA, GRTP1,
H3P6, HMG20B, HNRNPLL, HNRNPUL2-BSCL2, HSF1, HSPA1A, ICOSLG, ID2, IFFO1, IL23R, INPP5E, IRF2BP1, JOSD2, JTB, JUNB, KCNN4, KCTD13, KCTD17, KDM2A, KIAA0513, KLF6, KPTN, LAGE3, LENG1, LRCH4,
LRIG1, LRRC3, LRRC47, LSP1, LZTR1, MAF1, MAN2C1, MAP3K11, MAZ, MBD6, MBOAT7, MCRIP1, MGRN1, MIB2, MICALL1, MPRIP, MRPL41, MT-CO1, MT-CYB, MT-ND1, MT-ND4L, MTLN, MTRNR2L1, MTRNR2L10, MTRNR2L11,
MTRNR2L12, MTRNR2L13, MTRNR2L3, MTRNR2L4, MTRNR2L5, MTRNR2L6, MTRNR2L8, MYL5, MYO9B, NACC1, NADK, NDST2, NFKBIA, NFKBID, NFKBIL1, NFKBIZ, NINJ1, NME3, NOTCH1, OXLD1, PARVG, PCED1A, PCNX3, PHPT1, PIGQ,
PIP5K1C, PLCB2, PLEKHM2, PNKP, PPP1R15A, PRR14, PRRC2A, PRRT3, PSD, PSMB10, RABEP2, RALGDS, RCN1P2, REX1BD, RHPN1, RNF126, RNF19B, RP11-1113L8.6, RP11-1212A22.4, RP11-134F2.8, RP11-274B21.4, RP11-599B13.6, RP11-777B9.5, RPL17-C18orf32, RPS10-NUDT3,
RTL8C, RUNX3, RUSF1, SAMD10, SCARF1, SDCBP2, SDF4, SENP6, SH3BP1, SHARPIN, SIN3B, SIX5, SLC38A10, SLC39A13, SLC4A2, SLC61A1, SLC67A1, SMARCD1, SMDT1, SNHG33, SNX29, SPIRE1, SPPL2B, SPSB3, SYCE1L,
TAFAZZIN, TAOK2, TATDN2, TBC1D1, TCIRG1, TECRP1, TFE3, THAP3, TLE6, TMEM129, TMEM134, TMEM150A, TMEM175, TMEM259, TMUB1, TNFRSF14, TNFRSF4, TP53I13, TPRN, TRAF4, TRPT1, TTYH3, TUBG2, TUBGCP6, UBXN1,
UCK1, ULK1, UNC119, UPF1, USP19, VOPP1, VPS51, WBP1, YIPF2, YJU2B, ZBTB46, ZDHHC24, ZDHHC8, ZEB2, ZMAT5, ZMIZ2, ZNF219, ZNF282, ZNF469, ZNF512B, ZNF628, ZNF696, ZNF768, ZSWIM8, ZYX

Down-regulated or lower (250):
PDLIM2, DPYSL2, BMS1P16, LARP4, DIAPH3, SLX4IP, EIF2S2P4, TCEA1, STX7, SRGAP2C, LSM6, PCNP, CH17-258A22.4, ZCCHC10, CYCS, SHE, DLGAP5, GNG10, IL19, DHFR, TMEM41B, GALK2, MYCBP, MTPN, SACM1L,
THAP5, MPC1, TMTC4, PPP1CB, TPRKB, ELP4, PPAT, NXT2, LCK, DBF4, SLC35B3, TMEM167A, RPRD1A, MOB3B, CLASP1, SKA1, HSD17B7, VMA21, DEPDC1, SPATA4, LRRCC1, SPIN4, NUDCD1, ZDHHC2, PBK,
CS, ANP32E, NEIL3, SWAP70, TRA2A, USP45, SPTSSA, AP4E1, MAD2L1, ESCO2, RGS20, HMMR, HNRNPH1, FAM76A, SDHD, TPD52, COPS2, LYRM7, MND1, GSTCD, SKA2, MTFR1, HMGN1, TLK1, ETFRF1,
RO60, ING1, ECT2, HMGCS1, HERC4, ZNF709, ZNF680, FGF23, PPP1R2, TUBD1, SYBU, DMC1, AEBP2, ITGAM, GOLIM4, STYX, PRR11, UBE2V2, NUDCD2, HS2ST1, APAF1, SUV39H2, LACTB2, PMS1, FAM111A,
TRUB1, SIKE1, BPNT1, CCNC, NEK2, CENPS, NEMP1, AURKA, PIP4K2A, YOD1, IMPA1, PARD6B, DEPDC1B, LDLR, GTF2A1, TMEM97, TMEM170A, LMCD1, CNIH1, HPSE, STK16, GON7, MANEA, KBTBD8, DEK,
OTUD6B, TMX1, ZNF107, CENPU, ENOPH1, RAP1B, ORC2, NUP43, CYBB, RFK, LBR, LMNB1, SQLE, CBX3, CKS2, CEP20, PCLAF, GNB4, SPCS3, ZNF92, LIN7C, FZD1, LCLAT1, MB21D2, SLC30A7,
WDR89, EIF4E, RPL13P12, GPN3, MSMO1, RUMY4, STAG2, SPC25, SSB, CERKL, MASTL, RUMY2, BROX, HELLS, SRGAP2B, DTD2, CLIC4, TMED7, CNOT1, LYPLA1, RUMY1, IDI1, USP28, NAA16, C5orf34,
CKS1B, RP11-217O12.1, SP4, MICB, POLR3G, CISH, HSD17B12, SHTN1, NUBPL, NAA25, NFYB, PUS7L, SNRNP48, DBT, PARPBP, ARPC5, CHAC2, RPE, RBL1, DUT, ARF6, APBB2, FDFT1, CAPZA1, LSM3,
MZT1, CYP51A1, MRPL42, TRIM59, PYURF, NUCKS1, RAC1P2, ZFAND6, FANCM, HMGB1, RP11-903H12.5, FAR1, NUSAP1, SLC12A2, PTER, TMEM33, METTL15, CDKN3, G2E3, CPNE3, HEPACAM, CBR4, PRPS2, KIF20B, CCSAP,
ITGA4, SAPCD2, TWF1, BRI3BP, LINC02693, MOB4, PPP1R8, SMC4, KIAA1143, ZDHHC20, BUB1B, C5orf15, EYA1, ALG10B, SELL, CD164, SRP9, SEL1L, SRSF10, OCIAD1, SCAMP1, ZNF185, KNL1, STRN3, TMED5
